Organism: Homo sapiens
Source: Harmonizome dataset DeepCoverMOA Drug Mechanisms of Action
Set type: drug perturbation
Association: gene-small molecule associations by differential expression of gene following small molecule perturbation
Measurement: protein expression by mass spectrometry

High expression (100):
- APOB (apolipoprotein B)
- NCOA4 (nuclear receptor coactivator 4)
- TMEM59 (transmembrane protein 59)
- ITM2C (integral membrane protein 2C)
- ARID5B (AT-rich interaction domain 5B)
- ITM2B (integral membrane protein 2B)
- NBR1 (NBR1 autophagy cargo receptor)
- FGFBP1 (fibroblast growth factor binding protein 1)
- NDFIP2 (Nedd4 family interacting protein 2)
- TAX1BP1 (Tax1 binding protein 1)
- LRP10 (LDL receptor related protein 10)
- IFNGR1 (interferon gamma receptor 1)
- APOE (apolipoprotein E)
- ALDH3B1 (aldehyde dehydrogenase 3 family member B1)
- APLP2 (amyloid beta precursor like protein 2)
- PSAP (prosaposin)
- FDFT1 (farnesyl-diphosphate farnesyltransferase 1)
- SCD (stearoyl-CoA desaturase)
- TMT1A (thiol methyltransferase 1A)
- SPINT2 (serine peptidase inhibitor, Kunitz type 2)
- HMGCR (3-hydroxy-3-methylglutaryl-CoA reductase)
- IFIT1 (interferon induced protein with tetratricopeptide repeats 1)
- NOTCH3 (notch receptor 3)
- BMPR1B (bone morphogenetic protein receptor type 1B)
- PDCD4 (programmed cell death 4)
- CNTN1 (contactin 1)
- TSPAN3 (tetraspanin 3)
- GJC1 (gap junction protein gamma 1)
- CDKN1B (cyclin dependent kinase inhibitor 1B)
- SQSTM1 (sequestosome 1)
- IRF9 (interferon regulatory factor 9)
- ACVR1B (activin A receptor type 1B)
- FGFR4 (fibroblast growth factor receptor 4)
- UGCG (UDP-glucose ceramide glucosyltransferase)
- PTPRS (protein tyrosine phosphatase receptor type S)
- PBXIP1 (PBX homeobox interacting protein 1)
- RNF130 (ring finger protein 130)
- CLU (clusterin)
- CD63 (CD63 molecule)
- APP (amyloid beta precursor protein)
- SQLE (squalene epoxidase)
- RNF13 (ring finger protein 13)
- MSMO1 (methylsterol monooxygenase 1)
- MAP1LC3B2 (microtubule associated protein 1 light chain 3 beta 2)
- HMGCS1 (3-hydroxy-3-methylglutaryl-CoA synthase 1)
- IFIT3 (interferon induced protein with tetratricopeptide repeats 3)
- TNFSF9 (TNF superfamily member 9)
- LSS (lanosterol synthase)
- LPIN1 (lipin 1)
- RNF149 (ring finger protein 149)
- TJP3 (tight junction protein 3)
- TMEM248 (transmembrane protein 248)
- BMPR1A (bone morphogenetic protein receptor type 1A)
- CALCOCO2 (calcium binding and coiled-coil domain 2)
- PPL (periplakin)
- PCSK9 (proprotein convertase subtilisin/kexin type 9)
- IL10RB (interleukin 10 receptor subunit beta)
- SLC16A6 (solute carrier family 16 member 6)
- ERBB3 (erb-b2 receptor tyrosine kinase 3)
- IDI1 (isopentenyl-diphosphate delta isomerase 1)
- DGCR2 (DiGeorge syndrome critical region gene 2)
- CYP51A1 (cytochrome P450 family 51 subfamily A member 1)
- ATF3 (activating transcription factor 3)
- SNCA (synuclein alpha)
- GRN (granulin precursor)
- FAM117A (family with sequence similarity 117 member A)
- ALDOC (aldolase, fructose-bisphosphate C)
- SERINC5 (serine incorporator 5)
- MVK (mevalonate kinase)
- HMOX1 (heme oxygenase 1)
- SEMA3C (semaphorin 3C)
- IL13RA1 (interleukin 13 receptor subunit alpha 1)
- NEO1 (neogenin 1)
- MPZL2 (myelin protein zero like 2)
- F2RL1 (F2R like trypsin receptor 1)
- SDCBP (syndecan binding protein)
- GPRC5C (G protein-coupled receptor class C group 5 member C)
- HGFAC (HGF activator)
- DPYSL2 (dihydropyrimidinase like 2)
- MAP2 (microtubule associated protein 2)
- PLD3 (phospholipase D family member 3)
- TNFRSF10B (TNF receptor superfamily member 10b)
- ABAT (4-aminobutyrate aminotransferase)
- AASS (aminoadipate-semialdehyde synthase)
- LAMB2 (laminin subunit beta 2)
- ERG28 (ergosterol biosynthesis 28 homolog)
- MTMR4 (myotubularin related protein 4)
- MFGE8 (milk fat globule EGF and factor V/VIII domain containing)
- ELF3 (E74 like ETS transcription factor 3)
- TM7SF2 (transmembrane 7 superfamily member 2)
- CRIM1 (cysteine rich transmembrane BMP regulator 1)
- PLD1 (phospholipase D1)
- MYRF (myelin regulatory factor)
- SERINC3 (serine incorporator 3)
- LDHD (lactate dehydrogenase D)
- DHCR7 (7-dehydrocholesterol reductase)
- SDC4 (syndecan 4)
- OPTN (optineurin)
- MAN1A1 (mannosidase alpha class 1A member 1)
- HSD17B7 (hydroxysteroid 17-beta dehydrogenase 7)

Low expression (100):
- TNS4 (tensin 4)
- DUSP4 (dual specificity phosphatase 4)
- MAFF (MAF bZIP transcription factor F)
- CCNB1 (cyclin B1)
- PPARGC1B (PPARG coactivator 1 beta)
- MLPH (melanophilin)
- PTTG1 (PTTG1 regulator of sister chromatid separation, securin)
- CDC20 (cell division cycle 20)
- FOSL1 (FOS like 1, AP-1 transcription factor subunit)
- TPX2 (TPX2 microtubule nucleation factor)
- FBXO5 (F-box protein 5)
- PCLAF (PCNA clamp associated factor)
- SERPINE1 (serpin family E member 1)
- DUSP6 (dual specificity phosphatase 6)
- CDC6 (cell division cycle 6)
- NET1 (neuroepithelial cell transforming 1)
- ANLN (anillin, actin binding protein)
- RRM2 (ribonucleotide reductase regulatory subunit M2)
- UBE2C (ubiquitin conjugating enzyme E2 C)
- PIMREG (PICALM interacting mitotic regulator)
- ARHGAP19 (Rho GTPase activating protein 19)
- UBE2S (ubiquitin conjugating enzyme E2 S)
- KIF22 (kinesin family member 22)
- JUNB (JunB proto-oncogene, AP-1 transcription factor subunit)
- CLSPN (claspin)
- SPRY4 (sprouty RTK signaling antagonist 4)
- C9orf40 (chromosome 9 open reading frame 40)
- KIF18A (kinesin family member 18A)
- AEN (apoptosis enhancing nuclease)
- CCNB2 (cyclin B2)
- SGO2 (shugoshin 2)
- CENPF (centromere protein F)
- BUB1 (BUB1 mitotic checkpoint serine/threonine kinase)
- GTSE1 (G2 and S-phase expressed 1)
- PLK1 (polo like kinase 1)
- CCNA2 (cyclin A2)
- TOP2A (DNA topoisomerase II alpha)
- KIF2C (kinesin family member 2C)
- CHAC1 (ChaC glutathione specific gamma-glutamylcyclotransferase 1)
- AURKA (aurora kinase A)
- MCM10 (minichromosome maintenance 10 replication initiation factor)
- SASS6 (SAS-6 centriolar assembly protein)
- CDCA5 (cell division cycle associated 5)
- EXO1 (exonuclease 1)
- CDCA2 (cell division cycle associated 2)
- DUSP5 (dual specificity phosphatase 5)
- BUB1B (BUB1 mitotic checkpoint serine/threonine kinase B)
- VCAN (versican)
- KIF20B (kinesin family member 20B)
- ZNF689 (zinc finger protein 689)
- TACC3 (transforming acidic coiled-coil containing protein 3)
- CKAP2L (cytoskeleton associated protein 2L)
- CKAP2 (cytoskeleton associated protein 2)
- PRR11 (proline rich 11)
- RUNX1 (RUNX family transcription factor 1)
- WDR76 (WD repeat domain 76)
- HMMR (hyaluronan mediated motility receptor)
- CDC7 (cell division cycle 7)
- AMD1 (adenosylmethionine decarboxylase 1)
- INCENP (inner centromere protein)
- RAD54L (RAD54 like)
- TOX2 (TOX high mobility group box family member 2)
- SPDL1 (spindle apparatus coiled-coil protein 1)
- KPNA2 (karyopherin subunit alpha 2)
- TTK (TTK protein kinase)
- KNL1 (kinetochore scaffold 1)
- MYC (MYC proto-oncogene, bHLH transcription factor)
- GMNN (geminin DNA replication inhibitor)
- MIS18BP1 (MIS18 binding protein 1)
- CDCA7 (cell division cycle associated 7)
- PPRC1 (PPARG related coactivator 1)
- MYH15 (myosin heavy chain 15)
- CENPE (centromere protein E)
- KIF18B (kinesin family member 18B)
- KIF11 (kinesin family member 11)
- RAD51 (RAD51 recombinase)
- SMTN (smoothelin)
- RESF1 (retroelement silencing factor 1)
- TTLL4 (tubulin tyrosine ligase like 4)
- DTL (denticleless E3 ubiquitin protein ligase adapter)
- ZGRF1 (zinc finger GRF-type containing 1)
- PHLDA2 (pleckstrin homology like domain family A member 2)
- DIPK1B (divergent protein kinase domain 1B)
- NUSAP1 (nucleolar and spindle associated protein 1)
- TRAIP (TRAF interacting protein)
- ARHGAP11A (Rho GTPase activating protein 11A)
- PLD6 (phospholipase D family member 6)
- CCNA1 (cyclin A1)
- CDKN3 (cyclin dependent kinase inhibitor 3)
- TK1 (thymidine kinase 1)
- AURKB (aurora kinase B)
- KIAA0586 (KIAA0586)
- GAS2L3 (growth arrest specific 2 like 3)
- SACK1D (scaffolding CK1 anchoring protein D)
- MTFR2 (mitochondrial fission regulator 2)
- DLGAP5 (DLG associated protein 5)
- SUV39H1 (SUV39H1 histone lysine methyltransferase)
- CCNE2 (cyclin E2)
- DEPDC1 (DEP domain containing 1)
- LRR1 (leucine rich repeat protein 1)

Set: Bafetinib
Link: https://pubchem.ncbi.nlm.nih.gov/compound/11387605
